Regeneration Transcriptome Corticospinal Neurons GSE126957 4
Mus musculus, Enrichr library RNAseq Automatic GEO Signatures Mouse

Study: GSE126957
Set type: genes differentially expressed between conditions of a GEO RNA-seq study

Up-regulated or higher (250):
Abcd2 Abcd3 Acadvl Acat1 Acsl6 Actr10 Add3 Adh5 Adsl Aifm1 Akap7 Aldh1a2 Aldh3a1 Aldh6a1 Aldh7a1 Aldoc Ankmy2 Ankrd34c Anks6 Ap4b1 Apex1 Arap2 Arpin Atg4a Atosa
Atp5f1b B3galt2 B3galt4 Bbs4 Becn1 Bend5 Bphl C330018D20Rik Hpca Camk2g Cand1 Capn6 Cat Cbr1 Cbs Ccdc88a Ccl21f Ccl27a Ccndbp1 Ccng1 Ccnyl1 Cct3 Cct7 Cd163 Cdh12
Cfap36 Chn1 Ciao3 Cog2 Cops3 Cops8 Coro1b Crbn Cryzl1 Ctss Cul1 Cuzd1 Cwc22 Dars1 Ddah1 Dlg1 Dnm1l Dpp3 Dusp16 Echdc1 Ecsit Eif2b3 Eif5 Emc2 Enpp2
Epc2 Ephx2 Epn3 Eprs1 Eps15 Esrrg Fbxo6 Fer Fgf5 Fra10ac1 Frmd5 Fsbp Rufy3 Gdf9 Gdi2 Gk Glce Glrx Cycs Gm10233 Gm10288 Gm10548 Gm12338 Gm12751 GM17258
GM20721 Gm6055 Gm8203 Gm9903 Gm9923 Gorasp2 Got1 Gpm6a Gpr22 Grhpr Gtf2a2 Hacl2 Hecw2 Hmox2 Hscb Hsp90aa1 Hspa9 Idh3a Idh3b Idua Ift22 Iqcg Irag1 Islr Kank4
Kif5c Kifbp Kri1 Lama3 Lap3 Ldhb Lgals8 Lrguk Lrrcc1 Luzp2 Lypla1 Fez1 Magee2 Marchf7 Mastl Mat2b Mccc2 Mcm5 Mcts2 Medag Mff Mphosph10 Mpp7 Mrpl18 Mrpl4
Mrps31 Mycbp Nbn Ncoa4 Ndrg2 Ndrg3 Ndufs4 Nek7 Nhlrc1 Nim1k Nol7 Nol8 Nr1d1 Nudt12 Nudt9 Olfm3 Or2bd2 Paics Palld Pccb Pcdh9 Pcdhb16 Pde8b Plagl1 Plcb4
Plcxd3 Pms2 Pnma1 Polr3e Pomc Pou6f2 Ppfia1 Ppil2 Ppm1b Ppp1ccb Ppp2r1a Ppp3ca Prpf31 Prps1l3 Psat1 Pts Pyroxd1 Rars1 Rasgef1b Rbbp9 Rgs5 Rida Rnf13 Rnh1 Rorb
RP23-220F20.2 RP23-457I3.2 Rpf2 Rps6-ps4 Rps6ka5 Rtca Rtl9 Rwdd2b Samd3 Sap18 Senp6 Sfrp4 Sgo2a Sgtb Sh2d3c Siva1 Slc25a35 Slitrk2 Smpdl3a Snx15 Snx4 Acat2 Sp8 Spock3 Strap
Sytl2 Tdrd5 Tfrc Thoc7 Thtpa Tifa Tmem135 Tmem138 Trim24 Trim26 Tsnax Tspan2 Tuba4a Tubb4a Uba2 Ublcp1 Ubr3 Urod Uso1 Vps26a Vsnl1 Xrcc5 Zfp105 Zfp839 Zfp968-ps

Down-regulated or lower (250):
9930111J21Rik2, Loricrin, Abcd1, AC152063.15, AC182748.3, Acin1, Adam15, Adamts2, Adamts1, Adcy7, Adgrl4, Agpat1, Ahdc1, Ap1g2, Arglu1, Arhgap39, Ark2c, Arl10, Arl5b, Atf3, Atp11b, Atxn7, Bahcc1, Bcar1, Bhlhe40,
Bicdl1, Cacnb1, Cant1, Cbfa2t3, Cbx1, Ccnd2, Ccnd3, Cd46, Cdkn1a, Cdr1, Ceacam1, Cebpd, Cfp, Clk1, Cnot6, Comt, Cotl1, Cpa6, Cplane2, Crkl, Crtc3, Cul7, Ddx17, Dedd2, Diaph1,
Dnajb5, Dnajc1, Dot1l, Dusp4, Dusp5, Dynlt1c, Dzip1l, Egr1, Egr3, Egr4, Eif4e2, Eif4ebp2, Elfn2, Eng, Epha10, Ephb3, Epn1, Erf, Ets1, Ewsr1, Fam222a, Fam53c, Fanca, Fanci, Fbxl18,
Fbxl19, Fosb, Fosl2, Frmd6, Fus, Fzd4, Gch1, Gfod1, Gigyf1, Gimap6, Glb1l, Gm10193, Gm10780, Gm12397, Gm13889, Gm17131, GM26741, Gm29216, Gm42715, Gm42927, Gm4366, Gm44503, Gm6211, Gpr3, Gpr4,
Gvin4, Hes1, Hic2, Hsf4, Hspb1, Id1, Ier5l, Insm1, Insyn2a, Ints6l, Iqsec2, Irf2bpl, Irs2, Itih5, Jade2, Junb, Kcng1, Kdm6b, Khsrp, Kif21b, Kif26a, Kifc2, Klf2, Klf4, Ksr1,
Lef1, Lin28b, Lipg, Lmtk3, Lrch4, Maff, Mcm3ap, Midn, Mknk2, Mllt1, Mn1, mt-Co1, mt-Cytb, mt-Nd1, mt-Nd2, mt-Nd4, mt-Nd5, Mxd4, Nckap5l, Ncor2, Nedd9, Arc, Nr4a1, Nr4a3, Numbl,
Nup50, Nvl, Nyx, Ocln, P4ha1, Pabpc1l2b, Papln, Pag1, Paqr5, Pcf11, Pcgf3, Per1, Pfkfb3, Pgap6, Pglyrp1, Phf21b, Pias4, Pitpnm3, Plekha8, Plekhm1, Plk3, Pou3f3, Pprc1, Prkag2, Prkx,
Prrc2b, Ptpn23, Rasd1, Rbm14, Rbms2, Rimbp2, RP24-560O24.2, Rreb1, Rsrp1, Rtn4rl2, Saa3, Sap30, Sbk1, Scrt2, Sdf2l1, Sdk2, Setd1b, Sf3b1, Sgms1, Shank3, She, Sik1, Skp2, Slc15a4, Slc25a42,
Slc2a8, Slco2b1, Smtn, Snhg11, Snrnp70, Socs7, Xdh, Sox7, Sox8, Spred3, Spry4, Srf, Srrm3, Srsf10, Srsf7, Stk40, Taf15, Tagln2, Tbkbp1, Tbx3, Tet3, Thoc2, Tirap, Tmc7, Tmem181b-ps,
Tmem200c, Tnrc18, Tnrc6c, Tns2, Tpm4, Trank1, Trpv3, Ttbk1, Tulp1, Uhrf2, Vash1, Vav2, Vegfd, Vgf, Vgll4, Vps37b, Vstm2l, Ylpm1, Zbtb2, Zbtb40, Zc3h7b, Zfp1009, Zfp444, Zfp516, Zfp850
